# LJP006 LNCAP 24H-geldanamycin-3.33

Organism: Homo sapiens
Source: Enrichr library LINCS L1000 Chem Pert
Set type: genes differentially expressed after treatment with a drug or compound
Resource: https://clue.io/

Up-regulated or higher (168):
ADAM10, AFF1, AGL, AHSA1, AKAP13, AMIGO2, APOD, AREG, ARHGAP29, ARID5B, ARMCX1, ATP1B1, ATXN1, BAMBI, BNIP3L, C1orf54, C1QA, C1QB, CAB39, CAMK2N1, CAST, CCNG1, CD55, CD59, CDKN1A,
CEACAM6, CEMIP2, CLU, CNDP2, COL4A5, COLEC12, CP, CPD, CRABP2, CRYZ, CSNK1D, DAB2, DEFB1, DICER1, DLK1, DNAJB1, DSE, ECHDC2, EFCAB14, EFNB2, EGF, EPCAM, FILIP1L, FOLR1, FOXO1,
FTH1, FXR1, GABARAPL1, GATA6, GLUL, GOLM1, GRB10, GRN, GSTM3, GUSBP3, H2AC6, H2BC21, H2BC4, H2BC5, HBP1, HECA, HMGCS1, HSPA2, HSPB1, HSPH1, IDS, IFI27, IFITM1, IKZF1, INSR,
ITGAV, JMJD6, KDM6A, KIAA0232, KLK6, KRT19, KRT4, LAMP2, LBP, LCN2, LGALS8, LOC100272216, MAGEA6, MAN1A1, ME1, MME, MSMO1, MT1H, MT1HL1, MYL9, MYO6, NCOA1, NCOA3, NET1, NIBAN1,
NRIP1, NUDT9, OSBPL2, OSBPL9, P4HA2, PAPSS2, PDGFC, PEG10, PF4, PIK3R3, PLBD1, PLXNB2, PPBP, PPP1R16B, PPP1R3C, PUDP, PXDN, QPRT, RAI14, RBM47, RGL1, RGS2, RNASE1, RPS27L, RRAGD,
RYBP, S100A14, SAT1, SC5D, SCPEP1, SDC4, SECISBP2L, SELENOP, SESN1, SGCE, SKAP2, SLC12A2, SLC16A7, SLC1A1, SLC2A10, SLC6A14, SNAP23, SORBS3, SSBP2, ST13, STAB1, STK26, SULT1A1, TENT5A, TFPI,
THBS4, TLE1, TMEM135, TNFRSF21, TNNT1, TPP1, TXNIP, UBB, USP9X, VAMP8, WNK1, WSB1, WWP1, XIST, YPEL5, ZFP36L1, ZMAT3, ZNF91

Down-regulated or lower (163):
AHNAK, AK1, AKT3, ASF1B, ASPM, ASRGL1, ATAD2, ATP6V0E2, BACE2, BCL11A, BIRC5, BRCA1, C1orf116, C3, CCDC85B, CCNA2, CCND3, CD320, CDC20, CDC25A, CDC45, CDC6, CDCA4, CDK2, CENPA,
CENPE, CENPF, CENPU, CEP55, CETN3, CFAP20, CIT, CKAP2, CKB, CXCL14, DACH1, DCK, DCT, DDX3Y, DHFR, DTL, EBP, EIF1AY, EIF4EBP1, EXO1, EXOSC9, EZH2, FAM216A, FANCG, FANCI,
FEN1, FGFR3, FHL1, FOXM1, GHR, GINS1, GINS2, GPM6B, GTSE1, H2AX, HMGB1, HMGB2, HMMR, HNRNPAB, ID1, ID3, IGF1R, IGFBP3, IGKC, IMPA2, KAZN, KDM5D, KIF18B, KIF20A, KIF4A,
KLF6, KNTC1, KRT7, LGALS1, LMNB1, LMNB2, LOC100505650, LTF, LUM, MAB21L2, MAD2L1, MCM10, MCM2, MCM3, MCM4, MCM5, MCM6, MCM7, MELK, MKI67, MPHOSPH9, MRPL15, MYBL1, MYBL2, NCAPD3,
NCAPG, NCAPG2, NDC80, NDNF, NEIL3, NEK2, NEMP1, NFKBIA, NPDC1, NQO1, NR3C1, NRN1, NUSAP1, PAFAH1B3, PARP2, PBK, PCK2, PCLAF, PFKP, PLAC8, PLK1, PMAIP1, PNP, POLA2, PPP1R14B,
PRC1, PRIM1, RAD51, RBBP8, RFC2, RFC3, RFC4, RFC5, RFX5, RMI1, RNASEH2A, RRM1, RRM2, RXYLT1, SLC26A2, SMC4, SORBS2, SPON1, SPP1, STMN1, STMN2, SUV39H1, TACC3, TBC1D31, TK1,
TMEM158, TMPO, TOP2A, TPX2, TRIP13, TYMS, TYRP1, UBE2S, VIM, VRK1, ZBTB18, ZWILCH, ZWINT
